Organism: Mus musculus
Source: Enrichr library Drug Perturbations from GEO
Set type: genes differentially expressed after treatment with a drug or compound
Resource: http://www.ncbi.nlm.nih.gov/geo/

Up-regulated or higher (324):
1810009A15Rik, 2210409E12Rik, 2610528J11Rik, 5031439G07Rik, 6820431F20Rik, Acad10, Ackr3, Acnat2, Acot2, Acot9, Acox2, Actg1, Ada, Adam23, Adcy4, Adhfe1, Adi1, Adss1, AIM1, Akr1b7, Alyref2, Amy2a4, Ap1ar, Apcs, Asl,
Asns, Atad3a, Atox1, Bacc1, Bak1, Bcap29, Bcat2, Bhlhe23, Blmh, Bpnt1, Btn1a1, C79709, Cabp7, Cacnb3, Cpb1, Ccdc198, Cd163, Cd2ap, Cd3g, Cd48, Cdc42ep1, Cdk18, Cdk5rap1, Cel, Cela1,
Cela2a, Cela3b, Cep85, Ces2a, Cfap36, Cibar1, Ciz1, Cldn23, Clps, Clybl, Cnmd, Cpa1, Cpa2, Crip2, Csf2rb2, Cth, Ctrb1, Ctrl, Ctse, Cyb561, Cyb5r1, Cyp17a1, Cyp26a1, Cyp2b10, Cyp2c38,
Cyp2c39, Cyp2c54, Cyp2c55, Cyp39a1, Cyp3a13, Cyp4f15, Cyp4f16, Cyp7a1, D18ERTD232E, Daglb, Dbndd2, Dcaf15, Dcaf4, Ddi2, Defb1, Defb9, Dgat1, Dap3, Dmbt1, Dnajc12, Dnajc30, Dnase1l1, Doc2a, Dynll1, Emc9,
Exosc5, Exosc9, Extl1, Fam32a, Fastkd2, Fbxl3, Fbxo25, Fbxo31, Fgf20, Fggy, Fgl1, Fhit, Folh1, Frg1, Gabrd, Gadd45a, Rgs16, Gdf15, Gfra1, Ggcx, Gimap3, Gm7334, Gm7536, Gm8096, Gnat1,
Gpcpd1, Gpt2, Grb14, Gsta2, Gstm3, Gstm6, Gstt3, Gtf2h2, Guca1a, Guk1, Gusb, H2ac25, H2al1e, H4c1, Havcr1, Hdhd2, Hebp1, Htatip2, Hycc1, Ido2, Igdcc4, Il1r1, Ildr1, Ilk, Inca1,
Insl6, Itih4, Itln1, Josd2, Kcnn2, Klhl24, Klk1b5, Lcn2, Lect2, Leng1, Lhpp, LOC100041885, LOC100047604, LOC100504837, LOC433053, Lpl, Lrg1, Lsm8, Map3k5, Mapk13, Mbd6, Mep1b, Mettl13, Mgst2, Mix23,
Mkrn1, Mmachc, Mmd2, Mogat1, Mpp7, Mrap, Ms4a8a, Msln, Mst1, Mt1, Mt2, Mtap, Ncmap, Neat1, Nkain4, Nmnat1, Nnmt, Myc, Nr1d1, Nsmaf, Nudt21, Ocln, Orm2, Pacsin3, Papss2,
Parp12, Parp16, Pctp, Pdcd10, Pgap4, Pgm1, Pla2g12a, Pla2g7, Plgrkt, Plin5, Plod1, Plscr2, Plxnc1, Pnlip, Pnliprp1, Pnliprp2, Pno1, Pot1a, Pou2af1, Ppp1cc, Prg4, Prodh, Prss1, Prss2, Prss3,
Prss3b, Prss8, Prxl2b, Prxl2c, Psph, Ptgr1, Ptprb, Ptprc, Pttg1, Pwwp4a, Rab20, Rad23a, Rbp1, Reg1, Ren1, Retreg1, Rhbg, Rin1, Rnase1, Rsad2, S100a8, Saa1, Saa2, Scarb1, Sdhaf4,
Serpina3m, Serpina3n, Serpinb1a, Serpinb6b, Aig1, Sfn, Siral2, Slc12a8, Slc15a4, Slc16a7, Slc22a13, Slc29a1, Slc35b3, Slc3a1, Slc41a2, Slc6a12, Slc6a2, Slc7a7, Slc8b1, Slco1a4, Smim8, Smoc2, Smpx, Snhg5, Sntg1,
Spink1, Stat5a, Stbd1, Steap4, Sult1d1, Sult1e1, Sult3a1, Sycn, Tab3, Tax1bp3, Tbc1d19, Tefm, Tff3, Thbs4, Tipin, Tm4sf4, Tmcc3, Tmem11, Tmem184c, Tmem192, Tmt1a2, Tnfaip2, Tnfrsf19, Top2a, Tpd52l1,
Tpmt, Tpra1, Tpst2, Trit1, Try5, Tssk3, Ttc5, Tubg1, Txndc11, Txnip, Ubxn2b, Ulk2, Usp17lc, Uxt, Vwa1, Wasf1, Wnt3, Xpa, Xrcc5, Zfp354b, Zfp386, Zfp61, Zg16, Zswim7

Down-regulated or lower (276):
0610005C13Rik, 4930483J18Rik, AA408251, Abcc2, Dcc, Abhd1, Ackr4, Acot3, Adamdec1, Adh1, Akr1c14, Akr1cl, Amacr, Ampd3, Angptl8, Anp32e, Aox3, Apob, Arl1, Arl5a, Atp2c2, Aurka, Bag3, BC017643, Bcl2l10,
Bdh1, Bloc1s3, C1rb, C6, C78228, C79741, C9, Ca13, Cacna1b, Cacng7, Cacybp, Cadm4, Ccdc159, Ccdc71l, Ccl7, Cdhr1, Ces1d, Ces1f, Ces3b, Ces4a, Cfd, Cfh, Cfhr1, Chac2, Chka,
Chst2, Clstn2, Cort, Cpox, Creld2, Ctsw, Ctu1, Cyp2b13, Cyp2c68, Cyp2s1, Cyp4v3, Cyp7b1, Cys1, D6Ertd47e, Dennd11, Derl3, Dnase2a, Dsn1, Dsp, Dusp1, DUSP13, E2f8, Efna1, Ell2, Elovl2,
Elovl3, Epcam, Epgn, Eps8l3, Erich3, Errfi1, F11, Fabp1, Fabp5, Fhod3, Fn3k, Fnbp4, Fosb, Gab2, Galnt16, Galnt6, Gclc, Ghr, Glo1, Gm12669, GM3601, Gnai1, Gsta3, Gstp1, Guca2b,
H2az1, H2bc4, H3c4, Hao1, Hba-a2, Hbb-b2, Hcar2, Heph, Herpud1, Hes6, Hgh1, Hmox1, Hnmt, Hnrnph1, Hoxb3, Hsd11b1, Hsd17b11, Hsd17b6, Hsd3b2, Hsd3b5, Hsd3b6, Hspa1b, Hspa8, Htr2b, Ifngr2,
Igfals, Ighg1, Igk-V21, Igkv12-46, Ihh, Inha, Inhbc, Jchain, Junb, Kcne3, Kcnh1, Keg1, Kif3c, Klf16, Klk7, Kmt2c, Kplce, Krtap15-1, Krtap5-2, Krtap8-1, Lgals2, Lhb, Lifr, LOC100505088, LOC100505168,
Lrrc1, Lrrc58, Ly6d, Lypd8, Lypd8l, Lzts2, Mbl2, Mboat1, Mest, Midn, Mov10l1, Moxd1, Mpp3, Mtmr7, Myh14, Myo1d, Myoc, Myoz3, N4bp3, Nat8f5, Nin, Noct, Nog, Nr2e3, Nrep,
Nrp1, Nts, Nudt7, Nxph1, Oas1b, Oas3, Oasl1, Or10j5, Or13j1, Or4c3d, Osgin1, Papss1, Paqr4, Pbld2, Pcsk4, Pdk1, Pglyrp1, Pkdcc, Plek2, Plin4, Plk3, Plxnd1, Pnpla7, Postn, Ppp1r10,
Ppp1r3c, Ppp1r3f, Prdx4, Prodh2, Ptpre, Ralgds, Rasa2, Rb1, Rbm43, Rdh9, Reg3a, Rflnb, Rgs8, Rhcg, Rhd, Rhox2a, S1pr1, Saa4, Sel1l3, Selenom, Serpina1a, Serpina3g, Serpinb6c, Serpine2, Slamf8,
Slc17a2, Slc17a9, Slc22a30, Slc22a7, Gda, Slc25a23, Slc25a25, Slc26a4, Slc38a2, Slc44a4, Slco1a1, Smad7, Socs2, Sox13, Spint1, Sprr2d, Sprr3, Sstr2, Stk25, Sucnr1, Sugct, Tex19.1, Tle4, Tm4sf20, Tmc2,
Tob1, Tph1, Trappc2, Trim30d, Tsc22d3, Tspan12, Tspan33, Ttc17, Ube2c, Ugt2b1, Ugt3a1, Ung, Upf2, Vangl2, Vegfb, Vnn1, Wdhd1, Xpnpep2, Zbtb2, Zbtb8a, Zdhhc1, Zfp472, Zfp764l1, Zfp871, Zkscan1,
Zp1

Set: quercetin DB04216 mouse GSE4262 sample 3434
Study: GSE4262
